Gene set: AE-72-UP91_10uM
Species: Homo sapiens
Database: Harmonizome dataset NIBR DRUG-seq U2OS MoA Box Gene Expression Profiles
Description: Dose=10uM, 6-Chloro-2-hydroxy-N-methoxy-N-methyl-3-{2-[(R)-1-((2R,5R)-5-methyl-tetrahydro-furan-2-yl)-propylamino]-3,4-dioxo-cyclobut-1-enylamino}-benzene sulfonamide, Chemokine CXCR2 (IL-8 beta Receptor) Antagonists targeting CXCR2 (Novartis, 44629060)
Link: https://pubchem.ncbi.nlm.nih.gov/compound/44629060
Set type: drug perturbation
Association: gene-drug perturbation associations by differential expression of gene following drug perturbation
Measurement: gene expression by RNA-seq

Increased expression (5):
PFN1, SHBG, LGALS1, SNRPB, ARHGAP4
